# Aprepitant

Organism: Homo sapiens
Source: Harmonizome dataset DeepCoverMOA Drug Mechanisms of Action
Set type: drug perturbation
Association: gene-small molecule associations by differential expression of gene following small molecule perturbation
Measurement: protein expression by mass spectrometry

High expression (100):
- ABHD2 (abhydrolase domain containing 2, acylglycerol lipase)
- PIP (prolactin induced protein)
- CACNA1E (calcium voltage-gated channel subunit alpha1 E)
- ERICH5 (glutamate rich 5)
- TIMM10 (translocase of inner mitochondrial membrane 10)
- PRELID3B (PRELI domain containing 3B)
- SMIM26 (small integral membrane protein 26)
- JPT1 (Jupiter microtubule associated homolog 1)
- ABCC9 (ATP binding cassette subfamily C member 9)
- VWA5B2 (von Willebrand factor A domain containing 5B2)
- MCFD2 (multiple coagulation factor deficiency 2, ER cargo receptor complex subunit)
- ZBTB12 (zinc finger and BTB domain containing 12)
- ATP6V1F (ATPase H+ transporting V1 subunit F)
- SERPINI1 (serpin family I member 1)
- LOXL2 (lysyl oxidase like 2)
- MID1IP1 (MID1 interacting protein 1)
- E2F8 (E2F transcription factor 8)
- PLEKHG6 (pleckstrin homology and RhoGEF domain containing G6)
- GON7 (GON7 subunit of KEOPS complex)
- PCSK9 (proprotein convertase subtilisin/kexin type 9)
- ZHX3 (zinc fingers and homeoboxes 3)
- CDKN1A (cyclin dependent kinase inhibitor 1A)
- MCL1 (MCL1 apoptosis regulator, BCL2 family member)
- TACSTD2 (tumor associated calcium signal transducer 2)
- IL10RB (interleukin 10 receptor subunit beta)
- BRWD3 (bromodomain and WD repeat domain containing 3)
- PPP1R2B (PPP1R2 family member B)
- KSR2 (kinase suppressor of ras 2)
- XTBD1 (XRN2 binding domain containing 1)
- LGALS3 (galectin 3)
- AMOT (angiomotin)
- SEC11C (SEC11 homolog C, signal peptidase complex subunit)
- CHRD (chordin)
- MIEN1 (migration and invasion enhancer 1)
- HSPG2 (heparan sulfate proteoglycan 2)
- BCL3 (BCL3 transcription coactivator)
- ZNF77 (zinc finger protein 77)
- PFDN4 (prefoldin subunit 4)
- DRC9 (dynein regulatory complex subunit 9)
- UBQLN2 (ubiquilin 2)
- H1-0 (H1.0 linker histone)
- POLR2M (RNA polymerase II subunit M)
- OAF (out at first homolog)
- FRK (fyn related Src family tyrosine kinase)
- MED8 (mediator complex subunit 8)
- AGRN (agrin)
- TP53 (tumor protein p53)
- REV3L (REV3 like, DNA directed polymerase zeta catalytic subunit)
- LPIN1 (lipin 1)
- SGTB (small glutamine rich tetratricopeptide repeat co-chaperone beta)
- ZNF511 (zinc finger protein 511)
- EIF5A2 (eukaryotic translation initiation factor 5A2)
- TWSG1 (twisted gastrulation BMP signaling modulator 1)
- TRAF3IP2 (TRAF3 interacting protein 2)
- POLE4 (DNA polymerase epsilon 4, accessory subunit)
- PEX19 (peroxisomal biogenesis factor 19)
- FRRS1 (ferric chelate reductase 1)
- ZC3HAV1L (ZC3HAV1 like)
- KLHL25 (kelch like family member 25)
- COL1A1 (collagen type I alpha 1 chain)
- NOMO1 (NODAL modulator 1)
- DUSP11 (dual specificity phosphatase 11)
- HYKK (hydroxylysine kinase)
- DPP4 (dipeptidyl peptidase 4)
- HIF1A (hypoxia inducible factor 1 subunit alpha)
- TRIAP1 (TP53 regulated inhibitor of apoptosis 1)
- NAA38 (N-alpha-acetyltransferase 38, NatC auxiliary subunit)
- FDFT1 (farnesyl-diphosphate farnesyltransferase 1)
- TMSB10 (thymosin beta 10)
- HSH2D (hematopoietic SH2 domain containing)
- HMGCS1 (3-hydroxy-3-methylglutaryl-CoA synthase 1)
- LRPAP1 (LDL receptor related protein associated protein 1)
- TP73 (tumor protein p73)
- COL14A1 (collagen type XIV alpha 1 chain)
- CNBP (CCHC-type zinc finger nucleic acid binding protein)
- ZNF692 (zinc finger protein 692)
- TAF10 (TATA-box binding protein associated factor 10)
- ADAM19 (ADAM metallopeptidase domain 19)
- SREBF1 (sterol regulatory element binding transcription factor 1)
- MAFF (MAF bZIP transcription factor F)
- KDELR2 (KDEL endoplasmic reticulum protein retention receptor 2)
- DDAH2 (DDAH family member 2, ADMA-independent)
- BAG3 (BAG cochaperone 3)
- TMEM98 (transmembrane protein 98)
- DBI (diazepam binding inhibitor, acyl-CoA binding protein)
- MED10 (mediator complex subunit 10)
- JAG1 (jagged canonical Notch ligand 1)
- GNB5 (G protein subunit beta 5)
- PLAUR (plasminogen activator, urokinase receptor)
- LTBP3 (latent transforming growth factor beta binding protein 3)
- MYL6B (myosin light chain 6B)
- IDI1 (isopentenyl-diphosphate delta isomerase 1)
- CKS2 (CDC28 protein kinase regulatory subunit 2)
- LYPLA2 (lysophospholipase 2)
- KLHL23 (kelch like family member 23)
- FHIT (fragile histidine triad diadenosine triphosphatase)
- DNAJC5 (DnaJ heat shock protein family (Hsp40) member C5)
- FGFBP1 (fibroblast growth factor binding protein 1)
- LDLR (low density lipoprotein receptor)
- IRF9 (interferon regulatory factor 9)

Low expression (100):
- PTPRB (protein tyrosine phosphatase receptor type B)
- LRRC46 (leucine rich repeat containing 46)
- HPD (4-hydroxyphenylpyruvate dioxygenase)
- THAP9 (THAP domain containing 9)
- DNM1L (dynamin 1L)
- KLHL29 (kelch like family member 29)
- KMT2B (lysine methyltransferase 2B)
- SH2B2 (SH2B adaptor protein 2)
- NF1 (neurofibromin 1)
- TMEM260 (transmembrane protein 260)
- ANKLE1 (ankyrin repeat and LEM domain containing 1)
- ATG10 (autophagy related 10)
- ENO1 (enolase 1)
- MUC16 (mucin 16, cell surface associated)
- ZNF653 (zinc finger protein 653)
- ANKRD26 (ankyrin repeat domain 26)
- YBX3 (Y-box binding protein 3)
- OTC (ornithine transcarbamylase)
- TMEM97 (transmembrane protein 97)
- NMU (neuromedin U)
- FMNL3 (formin like 3)
- NEB (nebulin)
- SYDE1 (synapse defective Rho GTPase activating protein 1)
- DKK1 (dickkopf Wnt signaling pathway inhibitor 1)
- CCAR2 (cell cycle and apoptosis regulator 2)
- ANKRD13D (ankyrin repeat domain 13D)
- UBE2Q2 (ubiquitin conjugating enzyme E2 Q2)
- SLC35F3 (solute carrier family 35 member F3)
- STC2 (stanniocalcin 2)
- FAR1 (fatty acyl-CoA reductase 1)
- IFITM3 (interferon induced transmembrane protein 3)
- LTN1 (listerin E3 ubiquitin protein ligase 1)
- CAPN6 (calpain 6)
- PIM3 (Pim-3 proto-oncogene, serine/threonine kinase)
- RNF145 (ring finger protein 145)
- COQ2 (coenzyme Q2, polyprenyltransferase)
- NOLC1 (nucleolar and coiled-body phosphoprotein 1)
- IGFN1 (immunoglobulin like and fibronectin type III domain containing 1)
- PIP5K1C (phosphatidylinositol-4-phosphate 5-kinase type 1 gamma)
- RMI2 (RecQ mediated genome instability 2)
- SP140L (SP140 like nuclear body protein)
- PPTC7 (protein phosphatase targeting COQ7)
- GPC1 (glypican 1)
- ATP13A2 (ATPase cation transporting 13A2)
- FBXL4 (F-box and leucine rich repeat protein 4)
- FGF2 (fibroblast growth factor 2)
- N4BP2L2 (NEDD4 binding protein 2 like 2)
- KMT5A (lysine methyltransferase 5A)
- GPC4 (glypican 4)
- BHMT (betaine--homocysteine S-methyltransferase)
- MAF1 (MAF1 negative regulator of RNA polymerase III)
- VAMP8 (vesicle associated membrane protein 8)
- TRDMT1 (tRNA aspartic acid methyltransferase 1)
- PLAU (plasminogen activator, urokinase)
- LMBR1 (limb development membrane protein 1)
- BFAR (bifunctional apoptosis regulator)
- MYC (MYC proto-oncogene, bHLH transcription factor)
- FRS2 (fibroblast growth factor receptor substrate 2)
- RAD51D (RAD51 paralog D)
- DIPK1B (divergent protein kinase domain 1B)
- IQCJ-SCHIP1 (IQCJ-SCHIP1 readthrough)
- CHURC1 (churchill domain containing 1)
- TYMS (thymidylate synthetase)
- GRAMD1A (GRAM domain containing 1A)
- DESI2 (desumoylating isopeptidase 2)
- VDR (vitamin D receptor)
- SLC25A17 (solute carrier family 25 member 17)
- PAQR7 (progestin and adipoQ receptor family member 7)
- MR1 (major histocompatibility complex, class I-related)
- ING5 (inhibitor of growth family member 5)
- MTFP1 (mitochondrial fission process 1)
- MCOLN1 (mucolipin TRP cation channel 1)
- ADGRV1 (adhesion G protein-coupled receptor V1)
- BCLAF3 (BCLAF1 and THRAP3 family member 3)
- ARID5B (AT-rich interaction domain 5B)
- ZC3H6 (zinc finger CCCH-type containing 6)
- UBE2E2 (ubiquitin conjugating enzyme E2 E2)
- SLC7A6 (solute carrier family 7 member 6)
- BAIAP2 (BAR/IMD domain containing adaptor protein 2)
- ZNF451 (zinc finger protein 451)
- SAXO6 (stabilizer of axonemal microtubules 6)
- PKMYT1 (protein kinase, membrane associated tyrosine/threonine 1)
- CHAC1 (ChaC glutathione specific gamma-glutamylcyclotransferase 1)
- KLHDC2 (kelch domain containing 2)
- NPHP1 (nephrocystin 1)
- CALCOCO2 (calcium binding and coiled-coil domain 2)
- SATB1 (SATB homeobox 1)
- TTYH2 (tweety family member 2)
- H3C1 (H3 clustered histone 1)
- DOP1A (DOP1 leucine zipper like protein A)
- LYSMD3 (LysM domain containing 3)
- MLH3 (mutL homolog 3)
- FIZ1 (FLT3 interacting zinc finger 1)
- SBNO2 (strawberry notch homolog 2)
- DALRD3 (DALR anticodon binding domain containing 3)
- BRMS1 (BRMS1 transcriptional repressor and anoikis regulator)
- M1AP (meiosis 1 associated protein)
- RIPK4 (receptor interacting serine/threonine kinase 4)
- BCAM (basal cell adhesion molecule (Lutheran blood group))
- BCL2L12 (BCL2 like 12)

Link: https://pubchem.ncbi.nlm.nih.gov/compound/135413536
